# dexamethasone-2079

Organism: Homo sapiens
Source: Harmonizome dataset CMAP Signatures of Differentially Expressed Genes for Small Molecules
Set type: small molecule perturbation
Association: gene-small molecule associations by differential expression of gene following small molecule perturbation
Measurement: gene expression by microarray

Increased expression (99):
- ANGPTL4 (angiopoietin like 4)
- APBA3 (amyloid beta precursor protein binding family A member 3)
- APOM (apolipoprotein M)
- ARTN (artemin)
- ATG16L1 (autophagy related 16 like 1)
- ATP5F1C (ATP synthase F1 subunit gamma)
- B3GALNT1 (beta-1,3-N-acetylgalactosaminyltransferase 1 (Globoside blood group))
- BTRC (beta-transducin repeat containing E3 ubiquitin protein ligase)
- CACYBP (calcyclin binding protein)
- CASZ1 (castor zinc finger 1)
- CCL20 (C-C motif chemokine ligand 20)
- CD40 (CD40 molecule)
- CEBPB (CCAAT enhancer binding protein beta)
- CLN8 (CLN8 transmembrane ER and ERGIC protein)
- CRY2 (cryptochrome circadian regulator 2)
- CXCL5 (C-X-C motif chemokine ligand 5)
- DCAF4 (DDB1 and CUL4 associated factor 4)
- DUSP1 (dual specificity phosphatase 1)
- DUSP5 (dual specificity phosphatase 5)
- EFNA3 (ephrin A3)
- EFNB2 (ephrin B2)
- ELF1 (E74 like ETS transcription factor 1)
- EMP1 (epithelial membrane protein 1)
- ERN2 (endoplasmic reticulum to nucleus signaling 2)
- FBLN1 (fibulin 1)
- FZD1 (frizzled class receptor 1)
- GAL3ST4 (galactose-3-O-sulfotransferase 4)
- GDPD3 (glycerophosphodiester phosphodiesterase domain containing 3)
- GLUL (glutamate-ammonia ligase)
- HEG1 (heart development protein with EGF like domains 1)
- HOOK1 (hook microtubule tethering protein 1)
- HOXA4 (homeobox A4)
- HPS4 (HPS4 biogenesis of lysosomal organelles complex 3 subunit 2)
- IL6R (interleukin 6 receptor)
- IRS2 (insulin receptor substrate 2)
- ITGA10 (integrin subunit alpha 10)
- JADE2 (jade family PHD finger 2)
- KLF6 (KLF transcription factor 6)
- KRT6A (keratin 6A)
- KRT6B (keratin 6B)
- LHX6 (LIM homeobox 6)
- LMAN1 (lectin, mannose binding 1)
- MAX (MYC associated transcriptional regulator X)
- MBTPS2 (membrane bound transcription factor peptidase, site 2)
- MIIP (migration and invasion inhibitory protein)
- MMP14 (matrix metallopeptidase 14)
- MNS1 (meiosis specific nuclear structural 1)
- MRM1 (mitochondrial rRNA methyltransferase 1)
- MSH6 (mutS homolog 6)
- MT1E (metallothionein 1E)
- MT1F (metallothionein 1F)
- MT1H (metallothionein 1H)
- MT1HL1 (metallothionein 1H like 1)
- MT1X (metallothionein 1X)
- MT2A (metallothionein 2A)
- MTMR1 (myotubularin related protein 1)
- NADK (NAD kinase)
- NAV2 (neuron navigator 2)
- NEBL (nebulette)
- NFATC3 (nuclear factor of activated T cells 3)
- NID2 (nidogen 2)
- NNMT (nicotinamide N-methyltransferase)
- NOD1 (nucleotide binding oligomerization domain containing 1)
- NR1H4 (nuclear receptor subfamily 1 group H member 4)
- OXLD1 (oxidoreductase like domain containing 1)
- PCYT2 (phosphate cytidylyltransferase 2, ethanolamine)
- PER1 (period circadian regulator 1)
- PLAT (plasminogen activator, tissue type)
- PPBP (pro-platelet basic protein)
- PTGES (prostaglandin E synthase)
- PTPRR (protein tyrosine phosphatase receptor type R)
- RBM19 (RNA binding motif protein 19)
- RPL23AP32 (ribosomal protein L23a pseudogene 32)
- SAMSN1 (SAM domain, SH3 domain and nuclear localization signals 1)
- SCNN1A (sodium channel epithelial 1 subunit alpha)
- SCYL2 (SCY1 like pseudokinase 2)
- SENP6 (SUMO specific peptidase 6)
- SH3TC1 (SH3 domain and tetratricopeptide repeats 1)
- SHFL (shiftless antiviral inhibitor of ribosomal frameshifting)
- SMG7 (SMG7 nonsense mediated mRNA decay factor)
- SNAI2 (snail family transcriptional repressor 2)
- SPTLC2 (serine palmitoyltransferase long chain base subunit 2)
- SUGP1 (SURP and G-patch domain containing 1)
- TH (tyrosine hydroxylase)
- TLR2 (toll like receptor 2)
- TMEM231 (transmembrane protein 231)
- TNIK (TRAF2 and NCK interacting kinase)
- TRIM29 (tripartite motif containing 29)
- TSC22D3 (TSC22 domain family member 3)
- UAP1L1 (UDP-N-acetylglucosamine pyrophosphorylase 1 like 1)
- UGT8 (UDP glycosyltransferase 8)
- VPS26C (VPS26 endosomal protein sorting factor C)
- VWA1 (von Willebrand factor A domain containing 1)
- YOD1 (YOD1 deubiquitinase)
- YY2 (YY2 transcription factor)
- ZNF273 (zinc finger protein 273)
- ZNF286A (zinc finger protein 286A)
- ZNF34 (zinc finger protein 34)
- ZNF589 (zinc finger protein 589)

Decreased expression (99):
- SLC35F6 (solute carrier family 35 member F6)
- SIDT1 (SID1 transmembrane family member 1)
- CHKB (choline kinase beta)
- MNX1 (motor neuron and pancreas homeobox 1)
- KCNJ12 (potassium inwardly rectifying channel subfamily J member 12)
- CTNNBIP1 (catenin beta interacting protein 1)
- TSKU (tsukushi, small leucine rich proteoglycan)
- DUSP8 (dual specificity phosphatase 8)
- UBTD1 (ubiquitin domain containing 1)
- FBRS (fibrosin)
- IFIT1 (interferon induced protein with tetratricopeptide repeats 1)
- POMT2 (protein O-mannosyltransferase 2)
- UNKL (unk like zinc finger)
- IL1B (interleukin 1 beta)
- ERF (ETS2 repressor factor)
- ITGA2 (integrin subunit alpha 2)
- DNAL4 (dynein axonemal light chain 4)
- GPATCH3 (G-patch domain containing 3)
- ZNF408 (zinc finger protein 408)
- TRPM4 (transient receptor potential cation channel subfamily M member 4)
- MATCAP2 (microtubule associated tyrosine carboxypeptidase 2)
- IL24 (interleukin 24)
- ABHD8 (abhydrolase domain containing 8)
- NLK (nemo like kinase)
- TBC1D17 (TBC1 domain family member 17)
- PPP3R1 (protein phosphatase 3 regulatory subunit B, alpha)
- SKI (SKI proto-oncogene)
- RAB3A (RAB3A, member RAS oncogene family)
- CDK5RAP2 (CDK5 regulatory subunit associated protein 2)
- TMC5 (transmembrane channel like 5)
- THAP1 (THAP domain containing 1)
- IRF2BP1 (interferon regulatory factor 2 binding protein 1)
- CACNG1 (calcium voltage-gated channel auxiliary subunit gamma 1)
- AGPAT3 (1-acylglycerol-3-phosphate O-acyltransferase 3)
- TMCC2 (transmembrane and coiled-coil domain family 2)
- CCDC91 (coiled-coil domain containing 91)
- BICRA (BRD4 interacting chromatin remodeling complex associated protein)
- PLAU (plasminogen activator, urokinase)
- ZNF32 (zinc finger protein 32)
- FJX1 (four-jointed box kinase 1)
- PIM2 (Pim-2 proto-oncogene, serine/threonine kinase)
- MAGEF1 (MAGE family member F1)
- FBXO2 (F-box protein 2)
- ARRB2 (arrestin beta 2)
- LIF (LIF interleukin 6 family cytokine)
- BANK1 (B cell scaffold protein with ankyrin repeats 1)
- HYI (hydroxypyruvate isomerase (putative))
- CTAGE9 (CTAGE family member 9)
- GCA (grancalcin)
- PHLDA1 (pleckstrin homology like domain family A member 1)
- OASL (2'-5'-oligoadenylate synthetase like)
- RUNX1-IT1 (RUNX1 intronic transcript 1)
- IRF2 (interferon regulatory factor 2)
- ETV4 (ETS variant transcription factor 4)
- CRISPLD2 (cysteine rich secretory protein LCCL domain containing 2)
- GBX2 (gastrulation brain homeobox 2)
- PKD1L1-AS1 (PKD1L1 antisense RNA 1)
- BDNF (brain derived neurotrophic factor)
- KDM5C (lysine demethylase 5C)
- H1-0 (H1.0 linker histone)
- RCBTB2 (RCC1 and BTB domain containing protein 2)
- ZNF426 (zinc finger protein 426)
- LMNB1 (lamin B1)
- IL33 (interleukin 33)
- HDAC4 (histone deacetylase 4)
- ABTB2 (ankyrin repeat and BTB domain containing 2)
- CLDN14 (claudin 14)
- CCRL2 (C-C motif chemokine receptor like 2)
- CTH (cystathionine gamma-lyase)
- ANKRD10 (ankyrin repeat domain 10)
- IMPACT (impact RWD domain protein)
- CEP97 (centrosomal protein 97)
- ATP7B (ATPase copper transporting beta)
- XRCC1 (X-ray repair cross complementing 1)
- TNFRSF14 (TNF receptor superfamily member 14)
- GPRASP3 (G protein-coupled receptor associated sorting protein family member 3)
- POLE (DNA polymerase epsilon, catalytic subunit)
- CNGB3 (cyclic nucleotide gated channel subunit beta 3)
- RNF170 (ring finger protein 170)
- PRRG2 (proline rich and Gla domain 2)
- LYPD1 (LY6/PLAUR domain containing 1)
- EGF (epidermal growth factor)
- DET1 (DET1 partner of COP1 E3 ubiquitin ligase)
- PTGFR (prostaglandin F receptor)
- SLC25A40 (solute carrier family 25 member 40)
- ARL14 (ARF like GTPase 14)
- CD70 (CD70 molecule)
- FAM110B (family with sequence similarity 110 member B)
- VEGFB (vascular endothelial growth factor B)
- HMOX1 (heme oxygenase 1)
- UBTF (upstream binding transcription factor)
- COL5A2 (collagen type V alpha 2 chain)
- PTTG3P (pituitary tumor-transforming 3, pseudogene)
- TGFBRAP1 (transforming growth factor beta receptor associated protein 1)
- GUCY1A1 (guanylate cyclase 1 soluble subunit alpha 1)
- KIAA1549L (KIAA1549 like)
- MMP13 (matrix metallopeptidase 13)
- NR3C2 (nuclear receptor subfamily 3 group C member 2)
- NUAK1 (NUAK family kinase 1)
